Organism: Homo sapiens
Source: Enrichr library RNAseq Automatic GEO Signatures Human
Set type: genes differentially expressed between conditions of a GEO RNA-seq study

Up-regulated or higher (250):
PDLIM7, ZNG1F, ITGA3, AHNAK, LHFPL6, SBDSP1, DNAJC25, RASSF1, MED10, FAM167A, ULBP1, UNC119B, ADM2, SMG1P1, SNHG32, REXO4, RP11-958N24.1, EGF, MAP1B, PITHD1, LPL, NKIRAS2, SLC25A38, NLE1, SLC1A4,
KMT5A, SMG9, CCT6A2P, SMG1, SEPTIN7P2, SLC7A6OS, FAM13B, SQSTM1, TRIB3, FO538757.1, PCNX2, CCT6A3P, SOX3, DCUN1D2, FBXO25, TAGLN, BAG1, RIPK1, PDRG1, PALLD, CPZ, DDIT3, PTPRN, NT5C, FOSL2,
PHF19, PRR3, ACTA1, GOLGA2P7, UPP1, SDHAP2, TMTC1, ARFRP1, INHBE, SLC7A5, ABHD4, LTO1, RBMS2, RHBDD3, PCLO, NAXD, GDF15, ARL16, PDGFB, TNFRSF12A, PARP6, APELA, CROCCP2, TRMU, SPSB2,
GADD45A, FLNC, CUZD1, PLAU, SLC29A2, EDEM2, VEGFA, IKBKB, DNASE2, CCNB1IP1, GADD45B, TMEM222, CRYBB2P1, MRPL49, PPP1R15A, WDR73, ARHGAP11B, DPH7, TSR2, LRRC75A, RYR2, AP3M2, ANKS3, VIM, DUSP12,
NBPF15, RP11-453E17.3, ZNF391, RP13-582O9.6, DNAJB2, ZFAND2A, RTL5, STC2, PHLDA3, AC093838.4, ITGAE, CACNB1, ARRDC4, CIDECP1, GOLGA2P10, MYL9, PRKRIP1, NBPF10, CERS1, CTD-2616J11.11, MAFF, WHR1, AC125232.1, CMTM3, AJUBA,
NGFR, NAPB, GABARAPL1, DDIT4, NGRN, SCN4A, SMOX, ANXA3, GCNT4, GPT2, CADM4, ALKBH3, SRA1, RPL23AP25, RHBDD2, TRMT61A, SLFN12, LRATD2, CARS1, TXNL4B, STAG3L4, RHOB, SNX30, UCK1, WASH7P,
LONRF2, FOSL1, AMOTL2, TSC22D3, SLC6A9, SERPINE1, CDC42EP1, CHAC1, PRKAB2, PLK2, CCN1, PDLIM3, TXNRD2, SETD4, SLC7A11, PRTG, NUAK2, NT5C2, ODC1, LPIN1, RPA2, AC004980.7, RAD51D, CDC42BPA, THBS1,
VGF, RP11-140L24.4, TXNIP, CNN1, UPF3B, DNMBP, RP11-33B1.1, RRN3P3, EIF4EBP1, FGFR3, NFKBIB, SHMT2, DDR2, WARS1, ITFG2, FYRD1, TPM1, CNTNAP3, CREB5, GADD45G, NBPF3, PNMA2, ATF5, PEA15, NBPF9,
NPIPP1, HRK, MRPS31P5, ADM, SAMD4A, CD99P1, TRBC2, NQO2, SESN2, COX19, CAVIN1, DHRS2, NEBL, SOCS3, C19orf25, DOCK3, PKD1P6, PCK2, PRKAB1, NBPF1, AC009022.1, NIBAN1, JUN, NRP2, AC240274.1,
EPHA2, PSMC3IP, GOLGA2P5, COBL, IRX2, CCN2, TANGO2, PHLDA1, COL12A1, RP11-437B10.1, ANKRD10, VCL, PPCDC, C8orf33, PRNP, AC141586.5, ATF3, VLDLR, LIMCH1, MMP24, KIF1A, JDP2, COTL1, LRRFIP1P1, BRF2

Down-regulated or lower (250):
DUSP5, DUT, WNT3, SH3BGRL, NDN, CMKLR1, LDB2, CHGA, RPL13AP5, ASTN1, SEC24D, TLE1, ETV1, CNMD, ARK2C, IL17RD, ZSCAN2, SULF1, UPF1, SERPINF1, MMRN2, DTX1, NASP, NRROS, CRABP1,
CDCA2, EBPL, SLC39A8, CRLF1, SYT13, FANCL, RHOH, MGST2, APOBEC3C, ABCG1, ATP1A2, SMAD7, GOLGA6A, NCAM1, SMIM24, HAS3, MSH2, NANOG, HMGN5, LRRN2, TNIK, SLC19A3, IFITM1, SRSF2, KIF21B,
LMO3, MDFI, SEMA3F, CDCA7, CDC42EP2, CELF5, MPP2, BGN, NCAPD2, MLKL, SAMHD1, PIM2, CD79B, ZNF362, ABCA1, TRIM71, TRAF3IP2, SUPT20HL2, CYB5A, ST6GAL1, CDA, COL13A1, MCM4, MAP2K6, OPN3,
ABTB3, ISYNA1, TRIM6-TRIM34, GSN, DPPA3, IMP3, LLNLF-173C4.1, FZD7, G3BP2, ZNF813, CDCA7L, MSH6, SCARF1, CTD-2369P2.12, GDF11, PPP3CA, ATP2A3, P2RY1, IVNS1ABP, TLE2, ZCCHC3, GOLIM4, CHST9, CTSK, SACK1D,
CHEK2, LEFTY1, FOXB1, NREP, SCN1A, SCG3, TMT1A, EMP2, MAGEF1, MMP9, LFNG, GINS1, TOP2A, FOXO1, NANOGP8, PGM2L1, PPP1R1B, ATP1A3, DUSP6, PTP4A3, MIMS2, ITM2A, RASD2, HLTF, DOCK2,
CRYBB1, SARDH, CD74, CREB3L4, GALNT7, HESX1, TMEM266, AK4, FBLN2, CHST8, CXXC5, C11orf98, PXK, BRINP1, CNTN1, GLB1L3, DHFR, DACT1, LCK, EPHA1, CMAS, WIPF1, PRMT2IP, GDF3, MAGEL2,
CBR1, CCDC177, NEURL1B, NTS, BUB1, ATP1B2, DCX, PLBD1, HSD11B2, TNS2, KAT7, FGF19, FOXO4, CSPG4, TSLIG3A, IQGAP2, TRIM6, PCDHB5, ZNF343, GAL3ST1, PYGM, PMEL, GPR160, LARP7, STARD8,
THBS2, MT1X, SOX4, PDE4B, PLEKHA2, DEPDC7, CORO2A, ZDHHC22, RBM47, BMF, PPM1H, ELN, CHST4, ST8SIA3, PHLDB2, RPL17-C18orf32, SELENBP1, GSPT2, AIF1, RPL22L1, NYNRIN, MYO7A, CD248, RSBN1L, PTBP2,
PDK3, LRRC55, EPHB2, MT-ND6, GP1BB, LEFTY2, SPN, DNMT3B, SPIB, GTF2H2C_2, KBTBD7, FERMT1, TMEM132B, MYLIP, GRM4, DYNC1H1, DAAM2, BCL11B, TSPAN13, RASGRP2, FGF4, NFE2L3, DPYSL2, IQSEC2, SP4,
ICAM3, VAV1, JPH4, HMGB3, KIF26A, TERF1, DPEP1, DPPA2, GABRA3, HEY1, CORO1A, ZC3HAV1, HMX2, FOXA2, SSB, HPDL, FZD5, GRIA4, PABPC4, FAM124A, POU2F2, RPS26, CCDC141, MAGEE1, PARP1

Gene list: Hesc Samples Loss Upf1 GSE81214 1
Study: GSE81214
